Organism: Homo sapiens
Source: Enrichr library RNAseq Automatic GEO Signatures Human
Set type: genes differentially expressed between conditions of a GEO RNA-seq study

Up-regulated or higher (250):
OSTM1, SLC30A1, PLAC8, EMP3, CDK5R2, GRAMD1B, HYI, BACE2, C4B_2, ZYX, SYTL4, DGAT2, BCL2L1, HEG1, IL6, AC009299.5, C12orf75, B4GALNT1, PTMS, COL18A1, SDC3, DIO2, C1S, DCLK2, SARDH,
ZBED10P, ADD3, MYBL1, OXTR, PSG5, UAP1L1, AHRR, WDR62, SMARCD3, PDE7B, EIF5A2, TBC1D9, PLK2, AKR1B1, PNPLA2, EPHA2, SCG5, ADAMTS12, PANX2, PODXL, C1orf21, VCAM1, DMBT1, MMP24, LRRC61,
PDE4DIP, EGF, DENND5A, TWIST2, F2R, ADAMTS2, NUAK1, COL6A1, AXL, MSRA, MYADM, RTN4RL2, CSF1, CD99L2, ATOH8, P3H2, CHI3L1, F3, TMEFF1, RCN1, TUSC3, COL6A3, NT5E, MXD4, WFS1,
SHOX2, NEURL1B, CXCL8, NXF3, PRKAR2B, COL8A1, SPARC, ZEB2, TRAF1, ITM2C, LACTB, KCTD17, PLA2G4C, ZDHHC2, SERPINE1, CKAP4, TMEM158, TUBA1A, CMB9-22P13.1, MARCHF3, SGSH, GRIK4, STC1, ICAM1, RPS27L,
RPS6KL1, SCHIP1, KCNJ4, ASIC1, TRIM8, CCN3, DRAM1, UAP1, LOXL2, MAPT, SAA2, SCAMP5, BDNF, SIPA1L2, TPM1, EVA1A, GPRC5B, TMEM255B, PTX3, TGOLN2, DBN1, GCNT2, TXNRD1, SLC9D1, ABCD1,
RFLNA, MSLN, C4A, GEM, C1R, CPA4, GPR176, ATF5, GRAMD2B, MYL9, ORAI2, MUC12, BLK, DPF3, RNF130, COL3A1, PTPRJ, PREX1, FMNL1, FSTL1, FAM167A, SMPD1, P3H1, SOD2, IGKC,
NUCB2, AKT3, RAB3IL1, PLPP3, KLRC2, ZBTB46, MYO18B, MYPN, NEO1, STK32C, GATA2, EEIG2, ETS1, PDE4B, ETV5, RETREG1, GATA3, GPAT4, SYDE1, PKN1, ADORA2A, ALDH3B1, MRAS, CPA3, SATB1,
ABCA3, FYN, CCDC92, CTSO, GDPD5, WT1, GNAZ, NPTXR, CFB, MGLL, CARD11, AXIN2, ADAMTSL1, MSRB3, SLC38A12, ABCC3, MVB12B, FCGBP, SMAD6, IL7R, NFE2L3, TIMP2, AP3B2, SLIT2, LTF,
FOSL1, RGS4, CPZ, LRIG1, CITED2, VIM, MGAT5B, NMT2, GRAMD1A, LPIN2, ADORA1, PAPSS2, PLAAT3, CCN1, ATP1B1, CTSB, ERCC2, SRGN, GLRB, SQSTM1, CD163L1, MMP19, FAM20C, CEMIP, VTN,
RASA3, SPIRE2, SLC39A8, ZCCHC24, PSG4, RBPMS, DEGS1, TGFB2, NCEH1, COLEC10, PRSS23, PPME1, KCNIP3, LIMCH1, ZBTB18, GNAI1, ANKRD1, ZNF428, ARL4A, TSPAN4, LHFPL6, HAPLN3, SEMA6B, DKK1, PPM1H

Down-regulated or lower (250):
ACKR3, ACP5, ADA, ADAMTS15, ADGRF1, ADGRG1, AGR2, ALDH3B2, ALDOC, ANK3, ANKRD22, ANO1, ANO9, ANXA8, ANXA8L1, AQP3, ARHGAP8, ARHGEF16, ARHGEF39, ARHGEF4, ARL4C, ASB2, BARX2, BCL11A, BCL11B,
BHLHE40, BHLHE41, BIVM-ERCC5, C1orf116, C1orf210, C6orf132, CA9, CAMK2N1, CASP1, CCDC197, CD74, CD93, CDC42BPG, CDC50B, CDH23, CDH3, CDK18, CDS1, CIITA, CLDN1, CNTNAP3, CNTNAP3B, COBLL1, COL17A1, CRYBG1,
CTC-518B2.8, DAB2IP, DDB2, DDR1, DEPP1, DLL1, DSC2, DSC3, DSG3, EDN2, EFNA1, EFNB1, EGLN3, EGR1, ELF1, ELF3, ELMO3, EMP1, EMP2, EPB41L1, EPHA1, EPHB3, EPN3, ESPN, FAM110C,
FAT2, FERMT1, FGFBP1, FGFR3, FOXO1, FSCN1, FZD5, GALNT12, GALNT5, GBP6, GJB2, GJB3, GLDC, GPNMB, GRHL1, GRHL2, H1-0, H1-2, HAS3, HCAR2, HES2, HILPDA, HLA-DMB, HLA-DRA, HLA-DRB1,
HMGCS1, HR, HS3ST1, HSPA1L, IDH1, IGFBP3, IGSF9, IL20RB, IL22RA1, IL6R, INAVA, IRF6, ITGA6, ITGB4, JAG1, JAG2, JUP, KCNJ15, KCNJ5, KCNK3, KCTD12, KIAA1217, KLF4, KLF5, KLK10,
KREMEN1, KRT15, KRT16P6, KRT3, KRT4, KRT5, KRT6A, KRTCAP3, LAMA5, LRG1, LY6D, MAGED1, MALL, MMP1, MMP10, MMRN2, MOB3B, MPP7, MPZL2, MUC16, MXD1, MYH14, MYO1D, NDRG1, NECTIN1,
NEDD9, NET1, NGFR, NHSL3, NOTCH3, NRG1, OLFM4, OLFML2A, OR7E14P, OSTF1, OTUB2, PAK6, PAX9, PCDH7, PERP, PFKFB2, PFKFB4, PKP1, PLAT, PLB1, PLEKHA7, PLEKHG3, PLXNA2, PPL, PROM2,
PRXL2A, PSTPIP2, PTGES, PTGS1, PTK7, PTPRU, RAB11FIP4, RAB38, RALGDS, RAPGEFL1, RARG, RBBP8NL, RGS16, RHOV, RIPK4, RNF39, RNF43, RP11-1223D19.6, RP11-34P13.15, RP11-566K11.2, S100A9, SACK1A, SCEL, SCNN1A, SEMA3F,
SEMA4A, SERINC2, SERPINB3, SERPINB5, SGK1, SH2D3C, SH3BP1, SH3PXD2A, SKP2, SLC44A3, SLC47A2, SLC7A5, SLX1B, SMARCA2, SNAI2, SOCS2, SPNS2, ST6GALNAC2, STARD4, STARD5, STON2, SULF2, SYT12, SYT8, SYTL1,
TBL1X, THBD, TLL2, TMC4, TMEM79, TMPRSS4, TNNI2, TNNT3, TP53AIP1, TP73, TPD52L1, TRAF3IP2, TRIM29, TSPAN1, TSPAN13, UNC5B, UPK3B, VANGL2, VDR, VSNL1, VTCN1, ZNF114, ZNF385A, ZNF488, ZNF750

Gene set: Usp28 Np63 Vulnerability Tumour GSE129982 2
Study: GSE129982
